mephenytoin
Homo sapiens, DSigDB

Evidence: expression signature from Connectivity Map microarrays

Up in PC3 cells (1):
- CLIC4 (CLIC family member 4)
